# CRCGN015_MCF10A.TP53.M_24H:O20

Organism: Homo sapiens
Source: Harmonizome dataset Carcinogenome Chemical Perturbation Carcinogenicity Signatures
Set type: small molecule perturbation
Association: gene-small molecule perturbation associations by differential expression of gene following small molecule perturbation
Measurement: gene expression by L1000 assay

sulfallate 33.57 um perturbation at 24 h in MCF10A.TP53.M (Carcinogenome)

Increased expression (28):
- MAPKAPK5 (MAPK activated protein kinase 5)
- LGMN (legumain)
- CGRRF1 (cell growth regulator with ring finger domain 1)
- INTS3 (integrator complex subunit 3)
- SLC5A6 (solute carrier family 5 member 6)
- LYN (LYN proto-oncogene, Src family tyrosine kinase)
- ACAA1 (acetyl-CoA acyltransferase 1)
- MKNK1 (MAPK interacting serine/threonine kinase 1)
- PRKAG2 (protein kinase AMP-activated non-catalytic subunit gamma 2)
- ABL1 (ABL proto-oncogene 1, non-receptor tyrosine kinase)
- TRMT11 (tRNA methyltransferase 11)
- CORO1A (coronin 1A)
- SGPP1 (sphingosine-1-phosphate phosphatase 1)
- PRR7 (proline rich 7, synaptic)
- KIT (KIT proto-oncogene, receptor tyrosine kinase)
- GSTZ1 (glutathione S-transferase zeta 1)
- HIPK3 (homeodomain interacting protein kinase 3)
- GTPBP8 (GTP binding protein 8)
- NMD3 (NMD3 ribosome export adaptor)
- PUS1 (pseudouridine synthase 1)
- ADGRG1 (adhesion G protein-coupled receptor G1)
- TMOD3 (tropomodulin 3)
- HPR (haptoglobin-related protein)
- ENTPD7 (ectonucleoside triphosphate diphosphohydrolase 7)
- ERO1A (endoplasmic reticulum oxidoreductase 1 alpha)
- NT5DC2 (5'-nucleotidase domain containing 2)
- MAD2L1 (mitotic arrest deficient 2 like 1)
- P2RY10 (P2Y receptor family member 10)

Decreased expression (19):
- C2CD5 (C2 calcium dependent domain containing 5)
- BLCAP (BLCAP apoptosis inducing factor)
- HSPA1A (heat shock protein family A (Hsp70) member 1A)
- IPO13 (importin 13)
- ELAC2 (elaC ribonuclease Z 2)
- ATP6V0B (ATPase H+ transporting V0 subunit b)
- RPN1 (ribophorin I)
- STXBP2 (syntaxin binding protein 2)
- GARRE1 (granule associated Rac and RHOG effector 1)
- DNAJC15 (DnaJ heat shock protein family (Hsp40) member C15)
- GRN (granulin precursor)
- TECR (trans-2,3-enoyl-CoA reductase)
- AATF (apoptosis antagonizing transcription factor)
- NUDC (nuclear distribution C, dynein complex regulator)
- RPS5 (ribosomal protein S5)
- SART1 (spliceosome associated factor 1, recruiter of U4/U6.U5 tri-snRNP)
- NUP93 (nucleoporin 93)
- NAV3 (neuron navigator 3)
- CD320 (CD320 molecule)
